CPC006 HA1E 6H-BRD-K12184916-0.63
Homo sapiens, Enrichr library LINCS L1000 Chem Pert

Set type: genes differentially expressed after treatment with a drug or compound
Resource: https://clue.io/

Up-regulated or higher (63):
- ITGB2 (integrin subunit beta 2)
- ASAP2 (ArfGAP with SH3 domain, ankyrin repeat and PH domain 2)
- HK1 (hexokinase 1)
- FZD1 (frizzled class receptor 1)
- HCCS (holocytochrome c synthase)
- ATXN2L (ataxin 2 like)
- CLN8 (CLN8 transmembrane ER and ERGIC protein)
- TSKU (tsukushi, small leucine rich proteoglycan)
- RERE (arginine-glutamic acid dipeptide repeats)
- HSD17B11 (hydroxysteroid 17-beta dehydrogenase 11)
- ITGB3 (integrin subunit beta 3)
- APOF (apolipoprotein F)
- DENR (density regulated re-initiation and release factor)
- COL1A1 (collagen type I alpha 1 chain)
- KCNJ16 (potassium inwardly rectifying channel subfamily J member 16)
- KAZN (kazrin, periplakin interacting protein)
- CAPN10 (calpain 10)
- FAM182B (family with sequence similarity 182 member B)
- ATP5F1D (ATP synthase F1 subunit delta)
- H2BC8 (H2B clustered histone 8)
- RAP1GAP (RAP1 GTPase activating protein)
- EYA2 (EYA transcriptional coactivator and phosphatase 2)
- AGK (acylglycerol kinase)
- CEP72 (centrosomal protein 72)
- CALCRL (calcitonin receptor like receptor)
- KLHL9 (kelch like family member 9)
- PTK2B (protein tyrosine kinase 2 beta)
- DKK3 (dickkopf Wnt signaling pathway inhibitor 3)
- CSNK1A1 (casein kinase 1 alpha 1)
- DECR1 (2,4-dienoyl-CoA reductase 1)
- DERA (deoxyribose-phosphate aldolase)
- CYP4A11 (cytochrome P450 family 4 subfamily A member 11)
- TAOK1 (TAO kinase 1)
- HDAC6 (histone deacetylase 6)
- RAC2 (Rac family small GTPase 2)
- CASP6 (caspase 6)
- COL2A1 (collagen type II alpha 1 chain)
- C11orf71 (chromosome 11 open reading frame 71)
- ARHGEF17 (Rho guanine nucleotide exchange factor 17)
- PSMD9 (proteasome 26S subunit, non-ATPase 9)
- ATP2C1 (ATPase secretory pathway Ca2+ transporting 1)
- ADAM11 (ADAM metallopeptidase domain 11)
- ASPN (asporin)
- CA4 (carbonic anhydrase 4)
- PRCP (prolylcarboxypeptidase)
- ATP2B3 (ATPase plasma membrane Ca2+ transporting 3)
- RENBP (renin binding protein)
- ADM (adrenomedullin)
- ADAM17 (ADAM metallopeptidase domain 17)
- IFFO1 (intermediate filament family orphan 1)
- SKIC2 (SKI2 subunit of superkiller complex)
- CTTN (cortactin)
- CACNG5 (calcium voltage-gated channel auxiliary subunit gamma 5)
- DDR2 (discoidin domain receptor tyrosine kinase 2)
- PTPN21 (protein tyrosine phosphatase non-receptor type 21)
- SMC1A (structural maintenance of chromosomes 1A)
- PPFIBP2 (PPFIB scaffold protein 2)
- ALG12 (ALG12 alpha-1,6-mannosyltransferase)
- CBLL1 (Cbl proto-oncogene like 1)
- PRP4K (pre-mRNA processing factor kinase PRP4K)
- TCF3 (transcription factor 3)
- SMNDC1 (survival motor neuron domain containing 1)
- KIF5C (kinesin family member 5C)

Down-regulated or lower (40):
RPN1, ADH5, CLEC1B, VPS51, DYNLL1, CHI3L1, GAPDH, ZNF783, ATP6V1D, ABCE1, EED, RETREG2, AHNAK, NALF2, BCL7A, CAPRIN2, TIMELESS, GGTLC2, PLEKHH3, JMJD7, LPGAT1, PLXND1, ZNHIT2, KCNB2, HROB,
GOLGA2, ZNF586, ACKR4, NFIL3, FZD8, MPP3, CCNC, SMC4, CPNE3, ALDOA, GFRA2, OR10J1, CCNL2, OGT, HADHA
